# OR10Z1 knockdown 96h HA1E

Organism: Homo sapiens
Source: Enrichr library L1000 Kinase and GPCR Perturbations
Set type: genes differentially expressed after knockdown, knockout, mutation or overexpression of the named gene
Resource: https://clue.io/

Up-regulated or higher (300):
A4GNT, AANAT, ACO2, ACVR1B, ADAM17, ADAP1, AGBL3, ALDH1L1, ALG13, APOA1, ARHGAP32, ARHGEF15, ASCL3, ASF1A, ASH1L, ATP2B3, ATP5F1D, BBC3, BCL2L10, C11orf58, C1orf35, C2CD3, CACNA1G, CAMTA2, CANX,
CARF, CASP1, CCDC87, CCKAR, CCNE2, CD101, CD300A, CD52, CDH16, CDH8, CDR1, CEACAM3, CEBPB, CEP192, CETN1, CFAP46, CLEC16A, CLN6, CMKLR2, CMTR1, CNOT4, COL4A4, COX6A2, CPLANE1, CRACDL,
CRHR2, CRIM1, CRYAA, CRYBA4, CTSZ, CYP4F2, DCHS2, DDO, DDX31, DGCR6L, DIS3, DLGAP4, DOCK5, DOCK6, DOP1A, DRD2, DTX3, DYRK1A, DYRK1B, EDN2, EFR3A, EGR4, ELL, ELP6, EMC9,
EMX1, ERC2-IT1, ESR2, ESRRA, ETNPPL, EXD3, EXOSC5, F10, FADS3, FAM153A, FAM76A, FDXR, FER1L4, FEZ2, FGF16, FMO5, FNDC3A, FOXH1, FOXJ1, FOXN1, FOXO1, FSCN2, GBX1, GCGR, GCM1,
GFRA4, GGA2, GHSR, GLCE, GLUD2, GNB5, GPR157, GPR68, GPSM3, GREB1, GRIN2C, GTPBP1, GUCY2F, H2AC4, H3-4, H3C7, HES2, HHLA1, HLA-DRA, HRH2, IFNB1, IL13RA1, IL1A, INCENP, INSL6,
INVS, ITIH3, ITIH4, KCNA10, KCNJ4, KCNK13, KIF25, KIF3B, KIR2DL1, KIR2DL4, KIR2DS4, LCAT, LCN1, LHX3, LMAN2, LOC100134713, LOC441204, LRRC23, LSR, MAGEF1, MAML1, MAP3K20, MAPK4, MAPRE3, MAS1,
MBNL2, ME3, MEF2D, MGC2889, MORC2, MOS, MRM3, MRPL41, MST1, MTO1, MTOR, MTUS2, MXRA5, MYBPC2, MYBPH, MYH13, MZF1, N4BP1, N4BP2L1, NAA38, NBR2, NCAPH2, NDOR1, NEUROG3, NFKB2,
NIPBL, NOX3, NPC1L1, NPHP4, NPY4R, NT5M, NUDT3, NUP155, NXPH3, OBP2A, OPRD1, OR10H3, OR1D2, OR2H1, OR3A2, OSBP, PAXIP1, PDE1C, PDE7B, PGR, PHKG1, PHYHIP, PLEKHH3, PLP2, PMFBP1,
POM121, POU2F1, POU3F1, POU4F3, PPFIA2, PRR11, PSG7, PTCD3, PTEN, PTP4A1, PTPN1, PTPN6, PTPRF, R3HCC1L, R3HDM1, RAB17, RAB27A, RAD54B, RANBP1, RAPGEF1, RARA, RBFOX1, RBP4, RECQL4, RGS14,
RIMS2, ROCK2, RPE65, RPGRIP1, RPL13, RPS3A, RPS6, RPS6KB1, RRP12, RUSF1, RXFP3, SARDH, SCAI, SCN10A, SH2B3, SH2D3C, SHH, SIGLEC8, SIVA1, SLC12A5, SLC1A2, SLC2A11, SLC6A1, SLC7A2, SLC7A4,
SMAD9, SMAP1, SMC1A, SMG1, SMIM7, SNTB1, SSX2IP, ST3GAL2, ST3GAL4, STAG3L1, STAR, STRN4, SUPT5H, SUPT6H, SUPT7L, SYT12, SYT13, TBC1D15, TBX1, TDRD1, TEX13A, TF, TFIP11, TLR3, TMEM74B,
TNFSF9, TRIM26, TRMU, TRPC2, TRPC7, TRPV5, TSPAN2, UBA6, UBQLN4, UFSP2, UGT8, USP29, USP9X, VPS13A, VPS53, WDR62, XCR1, ZFAND3, ZFC3H1, ZFTA, ZNF205-AS1, ZNF318, ZNF576, ZNF778, ZNF839

Down-regulated or lower (300):
AASDHPPT, ABCD2, ACAP1, ACHE, ACTA2, ADAM20, ADAMTSL2, ADCYAP1R1, ADRA2A, AKIRIN2-AS1, ALK, ANKMY2, AP4E1, APBA1, ARC, ARHGAP1, ARHGEF12, ARHGEF26, ARPC3, ASIC1, ATF7, ATG13, ATG16L1, ATP5PB, ATP6V0D1,
ATP8B2, BARX2, BBS4, BHLHE41, C6orf47, CAMKMT, CAND2, CAPZB, CASR, CCDC144A, CCNT1, CD247, CD27, CDC27, CDK13, CDK16, CDK2AP1, CDKN2A, CDKN2B, CDR2L, CDYL, CEP112, CFL1, CHRNB3, CHRNE,
CHST10, CKAP4, CLDN16, CLIC4, CLSTN1, CLTA, CLTC, CMA1, COL14A1, CORO7, CPLX2, CRELD1, CRTAM, CRYBB3, CRYGC, DAPK3, DCAF8, DCTN5, DGUOK, DHCR24, DHCR7, DHDDS, DKFZP434C153, DNAH3, DOLPP1,
DUSP12, DUT, EDC4, EEF1AKMT2, EEF1G, EIF3M, ELAVL2, ELOVL1, EMID1, EPPIN, ERGIC3, EYA3, FAM149B1, FBXL2, FHL5, FIS1, FSCN3, FSTL1, FXN, GAB1, GAP43, GAR1, GCLM, GDAP1L1, GNG10,
GNL3LP1, GNPDA1, GPR176, GRINA, GSK3B, GSTT4, GTPBP3, HABP4, HAND2-AS1, HDGF, HERC3, HIVEP1, HMGXB3, HOXD9, HRAS, HRH4, HSD17B10, HSPA8, HTR1F, HYDIN, IGHG1, IGHMBP2, IHH, IKZF4, IL21R,
IL36RN, IST1, ITPA, KAZN, KCNAB2, KCNN1, KDM4D, KIF5B, KIF5C, KIR2DL2, KIR2DL5A, KLK6, KRR1, KRT9, LAD1, LIMK1, LIN7C, LINC00260, LINC00312, LINC00328, LMAN1, LOC100130741, LOC145678, LOC441601, LOC79999,
LRCH3, LSS, LTA, MAGED1, MAGEL2, MAP3K12, MCF2L2, MED27, MED8, MEFV, METTL16, METTL18, MGST3, MLEC, MROH9, MS4A5, MTMR8, MVD, NCF2, NCLN, NME1, NOL10, NOX5, NPY2R, NRF1,
NSD1, NTM, NUBPL, NUDT7, NUP88, OGG1, OLAH, OLFML3, OR12D2, OR1F2P, OR7E19P, ORC2, PAPOLB, PARG, PCDHB13, PCF11, PCYT1A, PEMT, PGAM2, PIM2, PINK1, PLCG2, PLIN1, POLG, POLR1HASP,
POLR2A, POLR3F, POU5F1B, PPARD, PPARG, PPT2, PREB, PRKACG, PRMT2, PRSS23, PSD4, PTGES2, PTGIS, PTTG3P, R3HCC1, RABIF, RAD51D, RANGAP1, RARS2, RASAL2, RASSF8, RBBP9, RBMS2, RDH8, REM1,
RNF185, RNF2, RPL12, RPL23AP53, RPN1, RPN2, RPS13, RPS2, RRH, SCNN1G, SDHC, SGCB, SH2D4A, SLC25A38, SLC33A1, SLC36A1, SLC49A3, SLC4A7, SLC61A1, SLC67A2, SLC9A1, SLC9A5, SMG5, SMYD5, SNTB2,
SOD2, SPG21, SQSTM1, SSB, STAMBPL1, STAT5A, SYDE1, SYNM, SYT17, TADA3, TARBP2, TBC1D13, TBC1D22B, TCF25, TCF7L1, TEDAR, THTPA, THY1, TIMM10B, TIMM17A, TLX1, TM2D1, TMCO1, TMEM222, TMEM238L,
TOP1, TPM1, TRAPPC3, TRAPPC4, TRAV8-3, TRGV5, TRIL, TTTY2, TUBB2A, TUBB3, UBE3B, UBE4A, USP49, UTP18, VASH2, VPS4A, WDR11, WIPI2, WRN, ZMAT4, ZNF391, ZNF484, ZNF528, ZNF552, ZNF747
